Set: BRD-K10058823
Species: Homo sapiens
Database: Harmonizome dataset LINCS L1000 CMAP Chemical Perturbation Consensus Signatures
Set type: small molecule perturbation
Association: gene-small molecule associations by differential expression of gene following small molecule perturbation
Measurement: gene expression by L1000 assay

Increased expression (303):
KIF5C, LY6D, MTERF3, PCDH7, ZNF536, SACS, CADM3, KRT84, LMTK1, GLT8D2, PKIA, FN3K, ELOVL2, FGFBP1, MMP2, CLEC2D, CAPN6, TDRKH, BEST1, NXPE3, DIXDC1, HLA-DRB1, CDH7, FEZ1, F10,
ZNF556, CEP152, ZBTB33, NKAPD1, HOPX, SMURF2, XYLB, H3-3B, ZSWIM1, MLH3, POLR3G, LRCH1, CCP110, SMCHD1, ARAP2, PPCDC, PLXNC1, SLC7A4, JPT1, PITPNA, PDE4C, BRCA2, MAP4K5, LGALS14, IVL,
PSPC1, FBLN1, SOBP, HAUS6, TNFRSF21, MICAL2, INAVA, INHBA, FN1, KLK2, CAMK1D, EN2, HLA-DPA1, TMEM35A, FXYD1, CHRNB3, PIK3C2A, ENDOU, ZKSCAN7, PRKACB, NRL, HLA-DRA, MYO5A, NLRP1, OR10H2,
KLK13, ISLR, HRH3, COL10A1, SFMBT1, NUDT9, HAPLN2, ZBTB10, THG1L, OBI1, MTAP, FBN1, NAALADL1, ZC2HC1A, TRIM62, H4C7, MFAP4, HPN, CCDC47, CADM1, OR11A1, BNC2, S1PR5, KRT6A, MAB21L4,
MPI, REXO4, FCGR2B, POPDC2, FCF1, LAMP5, NID1, HIC1, GRM3, PVT1, LDB3, MOS, EEA1, SLCO1A2, PRIM1, MN1, LRRC20, TAF1A, RASA2, SPINK5, POLG2, FYCO1, HSPB6, NAT9, THSD4,
OR2J3, CLDN15, FIS1, SCUBE2, OR7A10, AVP, BANK1, PDE3B, OR2F2, MAP3K9, P2RY10, EXPH5, MINDY2, RHOB, PTK6, UPK3A, TBX4, IFI30, RBL1, LAD1, GAS7, TXNL4B, SLC39A4, MYH11, SFN,
QTRT2, SPON1, SLC35D1, SUV39H2, CES1, SLC7A9, CORIN, CCL11, H2BC13, ZNF365, GJB5, NPAS2, PRELID3A, ROCK2, DDX52, CCR7, MRPL24, ITGA7, SMTN, STX17, GLP2R, SEC61A2, HTR2B, PRRG3, PDX1,
OR6A2, TRIO, BBS7, PTDSS1, ATP1A2, SCN1B, HTR4, MFAP2, GARNL3, SYNPO2L, AOC1, PYGM, MCAM, PEX5L, ATP2B3, TNFRSF25, PAXIP1, SPRY1, RRAD, OGN, NBL1, SPOCK1, GPR65, KCNMB4, MAGEA12,
MALL, BPESC1, MRPL36, MSMB, VENTXP1, FGF21, PUS7, ZNF236, SGSH, CAVIN3, SFRP4, TPM1, CAPN10, DENND1A, S100A14, ETV4, GPR171, TTBK2, ZCCHC4, FLNC, GAPVD1, LRIG1, SNX16, PRELP, CAPRIN2,
PCDHA6, KCNAB2, NUFIP1, CALCA, C11orf21, FABP3, CEBPA, SYNC, GALK1, LPP, RAB30, IL2, SPOUT1, GPALPP1, KCNK13, SEC14L5, C1QTNF3, VAV2, SLA, KRT36, ERBB3, STK4, KLHL41, AMACR, MFAP5,
PTPRD, TMF1, CNDP2, TGM2, TMPRSS15, FOXA1, ZNF141, PCDH8, GJA5, HERC3, ATP2A2, PF4V1, NPHP1, RPIA, PGS1, IREB2, LBR, DDI2, USPL1, MYH10, HOXD1, ZBTB25, SKP2, FAM13C, METTL8,
CHAD, KLRG1, SNX24, MAK, SCGB1A1, TGM1, NAA16, NLGN4Y, ZNF623, SMPX, ALOX12, TNS1, C1R, ZNF37BP, FAM135A, NKX2-1, TRPV2, FAM13B, OR1A2, SOD3, LYPD3, MRPS31, ZBTB6, RAVER2, DDX10,
PLXNB3, SNX1, FOXD3

Decreased expression (241):
FAM32A, GNL1, NELFE, HTATSF1, S100A5, PTPN6, THRA, GCDH, CTCF, CIAO3, GRIK2, TRIT1, P3H2, UBE2D3, EFCAB14, NOTCH4, SEPHS1, NUP88, PIH1D1, SRPRB, STX8, EXT2, NPPB, DR1, CCND3,
GPBP1L1, HOXC10, TSN, GTF2E2, RIMBP2, PTOV1, NDFIP1, NECAP2, PRAMEF10, PEF1, LEPROTL1, BCKDHA, AZU1, RNASE2, MAP2K6, ALDH3A2, RTF2, SF3A3, GABRB3, PAPSS2, DXO, NSFL1C, WWP2, GSR, CHMP7,
ERLIN1, CUL9, UBA2, SERP1, IRX5, ATF6, SEC13, BAG6, RERGL, FAF1, SART3, MYCN, EFHD1, PCDH12, TIAL1, RAB27B, CSF1, NECAB2, TLX1, MPO, CMKLR1, AAMDC, CD2BP2, MED20, CDC50A,
ARMCX1, SLC28A3, RAD23A, HDAC1, PRSS21, SLC17A5, DNAJC1, UBE2I, CHMP2A, PPFIBP1, KARS1, TDG, FLOT1, CMTR1, AARS1, BIK, PPP2CB, MAP4K1, MTHFD2, SLC25A3, BTF3P11, WAS, DLG3, SSBP3, PLCB4,
PRTN3, BCKDHB, HCFC1, EPHA5, PRG3, MYO9A, SORT1, HDHD5, SGF29, CREBL2, RBL2, PDHA1, SAFB, NFIX, EXTL2, MMUT, ZNF580, MAPRE1, PPIE, PIGK, CDCA8, HAMP, PCMT1, DNASE1L3, PRSS8,
MAGEH1, RNASE3, CLCN1, TAF7, TUFM, CTNNA2, CUL4B, STRAP, DDX25, ATP8B2, SLC30A5, SF3B2, BUB1, LUC7L, DCTN5, RGS13, ELANE, TMEM131L, ANKRD13C-DT, INA, TPX2, WFDC8, MPL, ZNF672, SYPL1,
PADI4, ZNF335, CYP26A1, NBR1, TOX, SYT17, HMGN3, LRRC8B, PHF21A, MZF1, IK, PRLR, MLEC, ADGRL1, VPS16, LIN28A, CTSG, TRO, OR1F1, PCGF2, SNX7, ALDH9A1, CCNB1IP1, GDI2, RCAN1,
TNPO3, NDUFB7, PSMB1, GLG1, EMC1, LASP1, RAB13, ZNF467, SLC25A46, ZXDC, GMIP, HOXC8, TRIM27, ERCC1, RHOBTB1, CPSF6, PPP1R11, USF2, TOP2A, GMPS, TMEM248, VOPP1, LCMT1, TMCO1, PGRMC2,
VAV1, RAG1, FPR1, EIF2B1, CEBPE, MTCH1, EIF3K, PTPRS, QRSL1, TPD52L2, ZNF302, ATXN10, VASH1, UNC13A, KCNG1, GTF2A1, JCAD, NDUFV2, SLC66A1, TARBP2, RBMX, TMEM53, LZTFL1, CCNK, PRPSAP2,
CYFIP1, MSH6, PCDH1, ICA1, DIAPH2, TPMT, LANCL2, SF3B4, TAF15, LRRN2, H1-2, CNMD, PMF1, HMGCL, CNGB3, WDR7
